# GATA3 (DataSet_01_347)

Organism: Homo sapiens
Source: KnockTF
Method: differential expression after knockdown or knockout of a transcription factor or cofactor; direction is not given

Most changed genes, in the source's order (500):
SLC5A8, CGA, THEMIS, CRISPLD1, MGP, TRIML1, ETV5, TNFAIP6, PDX1, SLIRP-OT1, SLC25A31, ZNF793, SERPINA9, AKIRIN1, EPYC, MYCN, IL1A, KRT37, EDN2, COX18, KCNJ2, HOXD4, DNASE2B, ITPR1, SOX17,
RFPL4B, NCKAP1L, RND2, SPATA31G1, HOXC12, MKX, SULF1, RBM3, ICAM1, CPE, MGAT3, LUZP2, IL1B, WDR35, SLC30A6, SNORD113-2, OSR2, PNCK, TMC5, TMED11P, AADACL2, SERPINE1, GRIK1, CGNL1, LHX4,
MIS12, KCNK16, TK2, LRRN1, TACSTD2, LILRB5, LBR, ASB9P1, TPRG1, SNORA79, SERPINB8, ART4, GIMAP1, HDGFL3, CA13, INS-IGF2, ENTHD1, LRP8, TFRC, DIXDC1, KCNMB2, WASF2, TLX3, LMO2, OGN,
DIPK1C, PCA3, KRCC1, DSG4, ID1, KCNRG, AVPR1A, UGT3A2, NDP, PVR, PDE11A, SATB2, PDE12, C4BPB, TMEM181, ERP27, FAM186A, GPC4, LOC100133461, ASCL4, MSRB3, HOXD13, SEMA5A, COLEC11, GAS2,
CLDN18, IL11, GUCY2D, LEF1, ODC1, NOD2, VPS39, DYRK3, TEX12, OR2W5, SLC12A6, RPGRIP1L, ST3GAL2, JAM3, COX8C, CCL28, SERPINA11, TMEM198, NT5E, RRAD, NPNT, TIGAR, CHRNB3, TNFRSF10D, ADAM28,
OR2S2, PHLDA2, VSTM1, LBP, PPFIA3, CLMB, MEGF9, GPM6A, ANKRD34A, GOLIM4, IL7R, SPINK2, ADAMTS20, RAB42, RHOQ, NEFM, FRZB, TMEM33, ALOX5AP, ITGB8, SLC45A1, SLITRK6, C9, CALB1, GCKR,
SNORD64, PPIL1, GULP1, LY75, PLPP6, NRN1, GATA3, HSF5, OVCH2, OXCT1, HOXD1, DGKI, AADAT, RAB11FIP2, KRT12, ARHGAP26, UBLCP1, UBE2U, PRTN3, FBXO32, RGL4, CRLF1, CMTM8, EPN3, SNORD114-29,
SLC43A2, CNOT6, GSDMC, KIF3A, KCNE4, NPAS2, MTTP, TNNC1, BHLHA15, MPZ, KRT222, CSF2, ITIH1, SGCB, CDH13, ZNF311, S1PR3, ENTPD3, FLVCR2, HNRNPAB, RAB38, PLD6, THAP9, PRR5L, ZNF469,
PHOX2A, ARPC5L, FLRT3, CEBPG, RSAD2, SNORD114-8, HIGD2B, HLA-L, NXPH2, INHBB, ARL15, IL13RA2, EEPD1, ATL1, RRS1, CATSPERB, C1orf105, GASK1B, HCN4, MPP4, PGBD5, TIMP4, CRY1, VSX2, LGALS13,
PAPOLB, LOC284294, ST6GALNAC3, PON2, TRHDE, PIGR, ADAT1, SLC22A17, FAM167A, LRRC8C, SLC25A44, ROBO1, LRP2BP, H4C8, GAL3ST1, FLJ42393, SNHG28, SLC2A12, SPNS2, HSPA13, SLC41A1, DOC2A, ACLY, IGFBP3, PSD2,
VWA3B, MMAB, TMTC4, MYD88, SNORD114-18, CBFB, CERK, PNPT1, USP44, PIRT, DSCR8, HLA-DRA, GRIN3B, SLC35B3, CCNA1, DQX1, ZEB1, ADAM7, RP1, SEMA3A, CCT8L2, SLC28A2, TNFRSF12A, SEC24A, SMARCD1,
PAK3, CRYBA1, KLF3, DEF8, LILRB2, DKFZp451B082, CGN, RABEP1, MTHFD2, PRKAA2, SPACDR, C1S, DUSP6, DSE, ID4, TERB2, DPY19L2, ASB15, PPP2R2C, PDS5B, GJD2, GPR143, SYK, ZDBF2, OR2T11,
LMNB2, OAS1, LOC100130298, ECSCR, PRICKLE2, BTG4, TMEM138, MIR646HG, ERBB3, ACSF2, SLC25A23, SLCO1C1, CLEC2A, KCNA4, C12orf71, APOC2, PKHD1L1, WDR82, IPO9, PHF2, ITM2C, DUSP10, TAC3, IZUMO1, RNF166,
IL32, PKD2, HIPK3, SLC39A14, PNLIPRP3, MT1G, DBX2, GNS, RXFP1, PHTF1, PF4V1, ASB5, GPT2, ACE2, CTSS, DOCK8, GUCY2C, GABRR2, PMP2, WDR73, ZNF829, ALPK3, NECTIN4, RUVBL1, FRK,
FNDC11, UACA, EXTL2, KCNA7, KCNE3, CMKLR2, CPNE8, WNT2B, LMO3, VANGL2, RGS1, PRSS42P, CCDC160, ARL13B, GPRIN3, TRAF3, TCN1, CETP, LIN28B, TGFBR1, ZBTB49, EDEM3, CST6, NKX2-4, AGTR1,
ARL6, TM4SF19, SIGLEC5, COL2A1, MACROH2A2, PTPRD, PCDH17, KCNAB2, ZBTB39, SERTAD4, TNFSF4, LHX1, PRSS35, AFAP1L1, ESX1, ACAD11, GPR171, PCDH20, PLCL1, SH2B3, DNAJB11, SOSTDC1, GPR37, AKR1D1, CCDC138,
CHIA, PSAT1, COL25A1, CREB5, RAB23, SLC25A32, COL15A1, GRPR, IRF8, ERMAP, CD180, AQP9, RGS17, GRAMD2A, ZSWIM2, MRPL36, FLJ44635, FUT2, PPARGC1A, XPO4, KRT85, WARS1, LINC02914, ABHD13, FRRS1,
HBE1, PKNOX2, TIGD4, FYCO1, HMGCS2, B3GALT2, ABHD6, HSDL1, SERPINC1, THAP6, CXCR1, THAP2, AHSP, HRH4, TIFAB, EHHADH, POU4F2, SLCO5A1, SYT14, MYOZ2, CHL1, TRPM1, ADGRF4, SLC6A16, SLC13A1,
GSX2, TMEM267, PIP5K1P1, SNRPG, ACAP1, PPM1H, GAS6, BMP2, CXCL17, PCDHA9, ADAMTS9, OR10J5, TMEM220, WDR88, CYYR1, EIF2S3, RRN3, SNTB1, PER3P1, UST, MYH3, LPAR6, CNR1, ZFP28, POGLUT2,
LOC100192426, INPP1, SEMA6A, CD93, SIAH3, RERGL, GJA8, CHST2, ZCCHC24, OR9A4, ORAI1, FAM184B, SLC17A8, HLF, OVOL1, SLC25A2, FYB2, FITM1, JAG1, SEC61A2, HCN1, SOX3, FAM13C, NEUROD6, SNORD113-6
